Organism: Mus musculus
Source: Enrichr library RNAseq Automatic GEO Signatures Mouse
Set type: genes differentially expressed between conditions of a GEO RNA-seq study

Up-regulated or higher (250):
Serpinh1, Furin, Tubb5, Cpe, Ephb4, Snai1, Atxn2l, Myadm, Slc25a45, Shf, Tuba1b, Stmn1, Adam9, Cmtm3, Cdc6, Gpsm2, Prom1, Nostrin, Arhgef10l, Pros1, Tedc1, Hmgcs1, Adgrg6, Flnb, Fhod1,
Jpt1, Krt19, Cyth2, Serpina3h, Nipsnap3b, Thbs1, Dtl, Ucp2, Csf1, Adamts7, Thy1, Spire2, Mmp3, Eng, Shank3, Tagln2, Tinagl1, C1qc, Crtap, Slc12a4, H6pd, Pkn3, Col1a1, Cd9, Gpx2,
Col4a2, Sparc, Rad54l, St6gal1, Birc5, Vim, Cfl1, Trf, Eid2, 2810408A11Rik, Map4k4, Marcksl1, Fzd1, Mmp23, Rhob, Me1, Septin8, Scarf1, Septin9, Mgp, H2az1, Pecam1, C1qtnf6, C1qa, Sipa1,
Loxl4, Ly6a, Tie1, Serpina3i, Rasl10a, Mcm10, Loxl2, Plod3, Nid2, Ackr2, Tspan8, Chtf18, Afap1, Tnfaip8l2, Dcakd, Col15a1, Col5a2, Plxnd1, Fstl1, Loxl1, Cd44, Acvrl1, Apaf1, Cotl1, Reep6,
Cdca3, Pak1, Gpx7, Sh3kbp1, Hey1, Rnf183, Nectin2, Mxd3, Nav1, Col1a2, Eno1, C1qtnf1, Sox18, Arhgef40, Cnn3, Bspry, Tmem132a, Stx2, Serpinf1, Itgb1, Hoxa9, Klf13, Lgals1, Adamts10, Fermt3,
Sox4, Erg, Capn5, Mbd6, Sectm1a, App, Exo1, Sirpa, Col4a1, Crip1, Pi16, Fblim1, Bok, Arpc1b, Mex3b, Sh3bgrl3, Vsir, Ctsb, Sapcd2, Ube2c, Tpm4, RP24-560O24.2, Ccna2, Adgrl4, Rnf122,
Adcy4, Cd93, Lrrc25, Fbn1, Palmd, Vwf, Trim47, Fkbp1a, Eln, Atp10a, Lyz2, Fgd6, Igfbp7, Idh1, Tuba1a, Plvap, C3, Stab1, Bgn, Col5a1, Man2a2, Snx24, Cd81, Ptk2b, Marcks,
Cavin3, Cd24a, Mmp2, Adam10, Aplnr, Fam78b, Map4, Ehd2, Snrpc, Zfp532, Gtpbp2, Heyl, H2ax, C1qb, Hlx, Fhdc1, Lcn2, Sash1, Tyms, Tfrc, Hspg2, Col3a1, Elovl5, Flt4, Mxra7,
Basp1, Ttyh3, Thsd1, Tfap2c, Nfam1, Cpd, Mmp7, Pip4k2a, Sprr2a2, Trim35, 5031439G07Rik, Fn1, Emp1, Apoe, Col18a1, Axl, Myef2, Ddi2, Ly6c1, Srgap2, Pxdn, Fam110d, Wdfy1, Mical3, Fbln2,
Sulf2, Efemp2, Pglyrp1, Eva1b, Limk1, Fut8, Zyx, Rgs3, Pcdhb7, Zfp36l2, Slc27a3, Ly6g, Lrp1, Lrrn4cl, Lamb1, Wwtr1, Itga5, Zfta, Fhl2, Sdc3, Foxs1, Slc40a1, Aebp1, Qsox1, Pcdh12

Down-regulated or lower (250):
1500011B03Rik, 1810010H24Rik, 5730455P16Rik, 5830454E08Rik, Abhd14b, Acot11, Acy3, Adi1, Akr1e1, Alg5, Amd1, Amd2, Angel2, Ankle2, Ap1g1, Arhgap12, Asah2, Bag4, Bambi, Bbs4, BC024139, Bmf, C1qtnf4, C2cd2, C2cd4a,
C2cd4b, C87436, C8b, Cab39l, Carnmt1, Cbr1, Cbx7, Ccbe1, Ccdc149, Ccdc186, Ccdc66, Cd164l2, Ceacam9, Cebpz, Cep68, Chst13, Cib4, Cimip2c, Cldn12, Cmtm6, Cmtm8, Cnksr3, Cnot11, Col9a2, Cracr2a,
Crebrf, Cry1, Cryl1, Cyp2b10, Cyp4v3, Dcaf12l1, Dclk3, Defb10, Dlg3, Dnajb4, Dnajc19, Dnajc4, Dtd1, Edrf1, Eif3j2, Eif4ebp1, Elp2, Entpd4, Entpd4b, Erlec1, Erlin1, Exoc7, F8a, Faf1, Fam204a,
Fbf1, Fbxl3, Fbxo31, Fbxw7, Fchsd2, Flywch1, Fn3k, Foxred2, Frat1, Fundc1, Fzd5, G6pc2, Gadd45g, Gatb, Gchfr, Ginm1, Glt28d2, Gm14332, Gm14349, Gm14542, Gm20257, Gm4726, Gm4963, Gm5924, Gm7309,
Golph3l, Gp5, Gpr160, Gpr26, Gpr83, Grhl1, Gstt3, Gzmb, H2az2, Hadhb, Hdac9, Herpud1, Hibadh, Hmox2, Hook1, Hopx, Hs3st3b1, Hsd17b10, Icosl, Il17d, Il17re, Ints6, Ipmk, Isca2, Itpripl1,
Khk, Klf8, L2hgdh, Lin52, Lratd2, Lrrc28, Lrrc52, Lysmd3, Mapk12, Mars2, Med22, Mfap1b, Mia2, Minpp1, Mogs, Mphosph10, Mpped2, Napg, Nfil3, Nmrk1, Nrbf2, Nxpe2, Nxpe4, Odc1, Osbpl1a,
P3h4, Pawr, Pecr, Pelo, Pex11a, Pigg, Pik3c2g, Pim3, Pkig, Plekhf1, Plpp6, Prkce, Prps1l3, Prrg1, Psmd5, Psmd7, Pwwp2b, Qng1, R3hcc1l, Rab3ip, Ralbp1, Rchy1, Rftn2, Rmdn2, Rmdn3,
Rnf115, Rnf130, Rnf185, Rnft1, Rorc, RP24-96N12.4, Rprd1b, Rrm2b, Rtcb, Rwdd4a, Rxrg, Sbds, Setdb2, Sfmbt1, Sfxn1, Six4, Slc20a2, Slc25a21, Slc25a32, Slc2a12, Slc37a4, Slc46a1, Slc46a3, Slc49a3, Slc67a1,
Slc6a20a, Slc9a6, Snap29, Snorc, Spin2-ps1, Spin2-ps2, Spin2d, Spin2e, Spin2f, Spin2g, Spin2j, Spr, Spryd3, Srm, Srp68, St13, St3gal5, Sun1, Surf6, Tada2a, Tars3, Tcea3, Tcf7l1, Tef, Tex19.2,
Tex24, Tex261, Tfb2m, Thap11, Thap6, Tk2, Tle4, Tm2d3, Tmem106c, Tox3, Trex2, Tspan5, Tstd1, Ttc33, Txndc15, Uchl5, Ugcg, Usp46, Vmn2r-ps54, Yap1, Zfp110, Zfp791, Zfyve21, Zrsr2-ps1, Zscan29

Gene list: Mutations Pten Apc Tgfbr2 GSE108017 3
Study: GSE108017
